Set: CPC014 A375 6H-BRD-K04923131-10.0
Species: Homo sapiens
Database: Enrichr library LINCS L1000 Chem Pert
Set type: genes differentially expressed after treatment with a drug or compound
Resource: https://clue.io/

Up-regulated or higher (74):
GAPDH AMDHD2 NFIB DOK4 ABHD2 CREBZF ADCY2 DCAF10 NRG1 ATP2A3 CUL9 CHRNB1 KIF2C TMEM106C WASHC3 ELOC LIMCH1 EHD2 TMEM158 MAMLD1 CDK16 COL8A2 HEY1 AGL LSM14A
C6orf62 DIMT1 RASA1 IFNA2 PHKB CCL25 ERG DTNB DNTTIP2 AAK1 ATP2B2 GNAT1 CDH3 BTF3P11 KIF18B ANP32A UBE2C DNAJC9 BMP2K GORASP2 NOSIP ANAPC5 MNAT1 EIF4B GRID2
ASRGL1 STX1A ATP6V0C BAHCC1 NR0B1 ABCA5 ERLIN1 THAP11 NR0B2 ADH5 IGFBP1 CDHR1 YRDC ADD3 AP2S1 DAPK1 C5 ASB4 ATP2B1 GMNN C2CD5 COLGALT2 HAGH ALDH3A2

Down-regulated or lower (40):
CREBL2, OR10J1, FDFT1, ELOVL6, APOOL, CRTAP, NFKBIE, IFT74, CRB1, DDOST, NENF, GCAT, HSPH1, H2BC8, GJD2, ENSA, MELK, RASGRP3, ARID1A, CAPN10, ABCB6, CEP68, ASAP3, DENR, ATP5MJ,
CHEK1, GRIN1, CLU, DUSP7, GATA2, MIA2, CHD8, CCL5, PHGDH, AKR1C1, DUT, ADAM22, ANGEL2, ZNHIT2, POP4
